Fluvoxamine_CHP-212
Homo sapiens, Harmonizome dataset Tahoe Therapeutics Tahoe 100M Perturbation Atlas

Fluvoxamine perturbation in CHP-212 cell line (Tahoe Therapeutics)

Set type: drug perturbation
Association: gene-drug perturbation associations by differential expression of gene following drug perturbation
Measurement: gene expression by RNA-seq

Increased expression (100):
- DDX1 (DEAD-box helicase 1)
- MEIS2 (Meis homeobox 2)
- LPIN1 (lipin 1)
- MAP3K1 (mitogen-activated protein kinase kinase kinase 1)
- FAM13A (family with sequence similarity 13 member A)
- REV3L (REV3 like, DNA directed polymerase zeta catalytic subunit)
- PRRC2C (proline rich coiled-coil 2C)
- ZMIZ1 (zinc finger MIZ-type containing 1)
- HELZ (helicase with zinc finger)
- SOS1 (SOS Ras/Rac guanine nucleotide exchange factor 1)
- NRG1 (neuregulin 1)
- RPL3 (ribosomal protein L3)
- PTEN (phosphatase and tensin homolog)
- NUP58 (nucleoporin 58)
- TRIO (trio Rho guanine nucleotide exchange factor)
- ZNF292 (zinc finger protein 292)
- GULP1 (GULP PTB domain containing engulfment adaptor 1)
- AOPEP (aminopeptidase O (putative))
- FHIT (fragile histidine triad diadenosine triphosphatase)
- SEPTIN9 (septin 9)
- HNRNPU (heterogeneous nuclear ribonucleoprotein U)
- DST (dystonin)
- SSBP3 (single stranded DNA binding protein 3)
- LIMCH1 (LIM and calponin homology domains 1)
- SMAD3 (SMAD family member 3)
- TENT5A (terminal nucleotidyltransferase 5A)
- FNDC3B (fibronectin type III domain containing 3B)
- ZFC3H1 (zinc finger C3H1-type containing)
- CLTC (clathrin heavy chain)
- TBX2 (T-box transcription factor 2)
- GOLGA4 (golgin A4)
- MSI2 (musashi RNA binding protein 2)
- NBAS (NBAS subunit of NRZ tethering complex)
- KMT2C (lysine methyltransferase 2C)
- CD36 (CD36 molecule (CD36 blood group))
- HIF1A (hypoxia inducible factor 1 subunit alpha)
- ZNF148 (zinc finger protein 148)
- CTNNA1 (catenin alpha 1)
- SLITRK6 (SLIT and NTRK like family member 6)
- SRRM2 (serine/arginine repetitive matrix 2)
- PGK1 (phosphoglycerate kinase 1)
- ADGRG6 (adhesion G protein-coupled receptor G6)
- NDRG1 (N-myc downstream regulated 1)
- TLK2 (tousled like kinase 2)
- PRKAR1A (protein kinase cAMP-dependent type I regulatory subunit alpha)
- KLHL13 (kelch like family member 13)
- USP34 (ubiquitin specific peptidase 34)
- PTK2 (protein tyrosine kinase 2)
- ANGPT1 (angiopoietin 1)
- ADAM9 (ADAM metallopeptidase domain 9)
- SPTBN1 (spectrin beta, non-erythrocytic 1)
- AUTS2 (activator of transcription and developmental regulator AUTS2)
- SH3BP5 (SH3 domain binding protein 5)
- WAC (WW domain containing adaptor with coiled-coil)
- CNOT1 (CCR4-NOT transcription complex subunit 1)
- EWSR1 (EWS RNA binding protein 1)
- MYCN (MYCN proto-oncogene, bHLH transcription factor)
- USPL1 (ubiquitin specific peptidase like 1)
- GNA13 (G protein subunit alpha 13)
- SSBP2 (single stranded DNA binding protein 2)
- PTPRE (protein tyrosine phosphatase receptor type E)
- RO60 (Ro60, Y RNA binding protein)
- KDM3A (lysine demethylase 3A)
- SETD5 (SET domain containing 5)
- XPO1 (exportin 1)
- CARD16 (caspase recruitment domain family member 16)
- LUC7L3 (LUC7 like 3 pre-mRNA splicing factor)
- ZMYM2 (zinc finger MYM-type containing 2)
- GNG2 (G protein subunit gamma 2)
- ARHGAP9 (Rho GTPase activating protein 9)
- RNF213 (ring finger protein 213)
- PLEKHA5 (pleckstrin homology domain containing A5)
- HNRNPUL1 (heterogeneous nuclear ribonucleoprotein U like 1)
- RUNX1T1 (RUNX1 partner transcriptional co-repressor 1)
- GNPDA1 (glucosamine-6-phosphate deaminase 1)
- DNMBP (dynamin binding protein)
- BIRC6 (baculoviral IAP repeat containing 6)
- MED13L (mediator complex subunit 13L)
- KCTD3 (potassium channel tetramerization domain containing 3)
- MEF2A (myocyte enhancer factor 2A)
- ACSL3 (acyl-CoA synthetase long chain family member 3)
- FKBP1A (FKBP prolyl isomerase 1A)
- HNRNPA2B1 (heterogeneous nuclear ribonucleoprotein A2/B1)
- PARP14 (poly(ADP-ribose) polymerase family member 14)
- CNOT2 (CCR4-NOT transcription complex subunit 2)
- HNRNPD (heterogeneous nuclear ribonucleoprotein D)
- C1orf21 (chromosome 1 open reading frame 21)
- NRP1 (neuropilin 1)
- ARRDC3 (arrestin domain containing 3)
- NPEPPS (aminopeptidase puromycin sensitive)
- PSME4 (proteasome activator subunit 4)
- ZNF451 (zinc finger protein 451)
- PTPN13 (protein tyrosine phosphatase non-receptor type 13)
- LAMC1 (laminin subunit gamma 1)
- PICALM (phosphatidylinositol binding clathrin assembly protein)
- ITPRID2 (ITPR interacting domain containing 2)
- UBR5 (ubiquitin protein ligase E3 component n-recognin 5)
- EGLN1 (egl-9 family hypoxia inducible factor 1)
- PDS5B (PDS5 cohesin associated factor B)
- RET (ret proto-oncogene)

Decreased expression (100):
- GAPDH (glyceraldehyde-3-phosphate dehydrogenase)
- VCL (vinculin)
- VIM (vimentin)
- PTMA (prothymosin alpha)
- IGF2 (insulin like growth factor 2)
- HSP90B1 (heat shock protein 90 beta family member 1)
- HSPA5 (heat shock protein family A (Hsp70) member 5)
- RPS6 (ribosomal protein S6)
- RPL23 (ribosomal protein L23)
- AKAP12 (A-kinase anchoring protein 12)
- RBMS3 (RNA binding motif single stranded interacting protein 3)
- ZSWIM6 (zinc finger SWIM-type containing 6)
- TPM1 (tropomyosin 1)
- RPLP1 (ribosomal protein lateral stalk subunit P1)
- EIF1 (eukaryotic translation initiation factor 1)
- EGR1 (early growth response 1)
- P4HB (prolyl 4-hydroxylase subunit beta)
- ACTG1 (actin gamma 1)
- MYO1E (myosin IE)
- FTL (ferritin light chain)
- MCL1 (MCL1 apoptosis regulator, BCL2 family member)
- RPL19 (ribosomal protein L19)
- PTPRD (protein tyrosine phosphatase receptor type D)
- S100A6 (S100 calcium binding protein A6)
- TLE4 (TLE family member 4, transcriptional corepressor)
- TMSB10 (thymosin beta 10)
- ASH1L (ASH1 like histone lysine methyltransferase)
- RPL34 (ribosomal protein L34)
- IER3 (immediate early response 3)
- FERMT2 (FERM domain containing kindlin 2)
- CANX (calnexin)
- CTNND1 (catenin delta 1)
- HSP90AA1 (heat shock protein 90 alpha family class A member 1)
- TPM4 (tropomyosin 4)
- NPAS2 (neuronal PAS domain protein 2)
- RPS19 (ribosomal protein S19)
- INTS6 (integrator complex subunit 6)
- RPL36 (ribosomal protein L36)
- B2M (beta-2-microglobulin)
- PITPNC1 (phosphatidylinositol transfer protein cytoplasmic 1)
- TIMP3 (TIMP metallopeptidase inhibitor 3)
- ARIH1 (ariadne RBR E3 ubiquitin protein ligase 1)
- RPS3 (ribosomal protein S3)
- RPL31 (ribosomal protein L31)
- PNRC1 (proline rich nuclear receptor coactivator 1)
- LSAMP (limbic system associated membrane protein)
- RPLP0 (ribosomal protein lateral stalk subunit P0)
- FNDC3A (fibronectin type III domain containing 3A)
- VMP1 (vacuole membrane protein 1)
- LIMA1 (LIM domain and actin binding 1)
- MARCKS (myristoylated alanine rich protein kinase C substrate)
- GOLGB1 (golgin B1)
- TIMP2 (TIMP metallopeptidase inhibitor 2)
- LMNA (lamin A/C)
- RPS27A (ribosomal protein S27a)
- PDLIM5 (PDZ and LIM domain 5)
- AEBP2 (AE binding protein 2)
- LINGO2 (leucine rich repeat and Ig domain containing 2)
- HSPD1 (heat shock protein family D (Hsp60) member 1)
- HNRNPC (heterogeneous nuclear ribonucleoprotein C)
- RPL38 (ribosomal protein L38)
- PDIA3 (protein disulfide isomerase family A member 3)
- TPT1 (tumor protein, translationally-controlled 1)
- CALD1 (caldesmon 1)
- MBTD1 (mbt domain containing 1)
- RPL35A (ribosomal protein L35a)
- MAPK10 (mitogen-activated protein kinase 10)
- SCD (stearoyl-CoA desaturase)
- RPS15 (ribosomal protein S15)
- MDGA2 (MAM domain containing glycosylphosphatidylinositol anchor 2)
- ARF1 (ARF GTPase 1)
- IRF2BP2 (interferon regulatory factor 2 binding protein 2)
- SLIT2 (slit guidance ligand 2)
- RPS27 (ribosomal protein S27)
- BPTF (bromodomain PHD finger transcription factor)
- RPL26 (ribosomal protein L26)
- STK38L (serine/threonine kinase 38 like)
- ANKHD1 (ankyrin repeat and KH domain containing 1)
- RPS25 (ribosomal protein S25)
- RPL27 (ribosomal protein L27)
- TPI1 (triosephosphate isomerase 1)
- ANGPTL4 (angiopoietin like 4)
- EGFR (epidermal growth factor receptor)
- SOD2 (superoxide dismutase 2)
- KAT6B (lysine acetyltransferase 6B)
- IMMP2L (inner mitochondrial membrane peptidase subunit 2)
- AFF3 (ALF transcription elongation factor 3)
- UBAP2 (ubiquitin associated protein 2)
- H1-0 (H1.0 linker histone)
- ARPC2 (actin related protein 2/3 complex subunit 2)
- CCDC47 (coiled-coil domain containing 47)
- CUX1 (cut like homeobox 1)
- RPL11 (ribosomal protein L11)
- KLF6 (KLF transcription factor 6)
- RNF150 (ring finger protein 150)
- BICD1 (BICD cargo adaptor 1)
- LGALS1 (galectin 1)
- MAML2 (mastermind like transcriptional coactivator 2)
- RPL28 (ribosomal protein L28)
- ZC3HAV1 (zinc finger CCCH-type containing, antiviral 1)
